BRD-K56751279_Y-39983_MDAMB231_3_h_3.33_um
Homo sapiens, Harmonizome dataset LINCS L1000 CMAP Signatures of Differentially Expressed Genes for Small Molecules

Set type: small molecule perturbation
Association: gene-small molecule associations by differential expression of gene following small molecule perturbation
Measurement: gene expression by L1000 assay

Increased expression (60):
- 1060P11.3
- ACTA1 (actin alpha 1, skeletal muscle)
- ACTN2 (actinin alpha 2)
- ALDH3A2 (aldehyde dehydrogenase 3 family member A2)
- ANGPT1 (angiopoietin 1)
- ATP2A1 (ATPase sarcoplasmic/endoplasmic reticulum Ca2+ transporting 1)
- CCK (cholecystokinin)
- CFB (complement factor B)
- CKM (creatine kinase, M-type)
- CKMT2 (creatine kinase, mitochondrial 2)
- COL15A1 (collagen type XV alpha 1 chain)
- CSRP3 (cysteine and glycine rich protein 3)
- CXCL5 (C-X-C motif chemokine ligand 5)
- DAPK1 (death associated protein kinase 1)
- DES (desmin)
- ENO3 (enolase 3)
- FHL1 (four and a half LIM domains 1)
- FXYD6 (FXYD domain containing ion transport regulator 6)
- HSP90B1 (heat shock protein 90 beta family member 1)
- ID1 (inhibitor of DNA binding 1)
- ITGA4 (integrin subunit alpha 4)
- ITGB1BP1 (integrin subunit beta 1 binding protein 1)
- KCTD14 (potassium channel tetramerization domain containing 14)
- KLHL41 (kelch like family member 41)
- LDB3 (LIM domain binding 3)
- MT1F (metallothionein 1F)
- MYBPC1 (myosin binding protein C1)
- MYH2 (myosin heavy chain 2)
- MYL1 (myosin light chain 1)
- MYL11 (myosin light chain 11)
- MYL2 (myosin light chain 2)
- MYOT (myotilin)
- NEB (nebulin)
- NQO1 (NAD(P)H quinone dehydrogenase 1)
- NR4A2 (nuclear receptor subfamily 4 group A member 2)
- PDE4DIP (phosphodiesterase 4D interacting protein)
- PLN (phospholamban)
- PRUNE1 (prune exopolyphosphatase 1)
- PTGS1 (prostaglandin-endoperoxide synthase 1)
- PYGM (glycogen phosphorylase, muscle associated)
- RAMP1 (receptor activity modifying protein 1)
- SEMA4C (semaphorin 4C)
- SLN (sarcolipin)
- SMPX (small muscle protein X-linked)
- SQLE (squalene epoxidase)
- ST6GALNAC2 (ST6 N-acetylgalactosaminide alpha-2,6-sialyltransferase 2)
- TCAP (titin-cap)
- TFF1 (trefoil factor 1)
- TNNC1 (troponin C1, slow skeletal and cardiac type)
- TNNC2 (troponin C2, fast skeletal type)
- TNNI1 (troponin I1, slow skeletal type)
- TNNI2 (troponin I2, fast skeletal type)
- TNNT1 (troponin T1, slow skeletal type)
- TPM1 (tropomyosin 1)
- TPM2 (tropomyosin 2)
- TPM3 (tropomyosin 3)
- TTN (titin)
- TXNIP (thioredoxin interacting protein)
- VCAN (versican)
- ZBTB18 (zinc finger and BTB domain containing 18)

Decreased expression (44):
- ADRB2 (adrenoceptor beta 2)
- AGL (amylo-alpha-1,6-glucosidase and 4-alpha-glucanotransferase)
- ALOX5AP (arachidonate 5-lipoxygenase activating protein)
- APOC1 (apolipoprotein C1)
- APOE (apolipoprotein E)
- ARG1 (arginase 1)
- ARHGDIB (Rho GDP dissociation inhibitor beta)
- AUTS2 (activator of transcription and developmental regulator AUTS2)
- BLNK (B cell linker)
- CA12 (carbonic anhydrase 12)
- CCND2 (cyclin D2)
- CEACAM6 (CEA cell adhesion molecule 6)
- CPS1 (carbamoyl-phosphate synthase 1)
- CXCL14 (C-X-C motif chemokine ligand 14)
- DEFB1 (defensin beta 1)
- EZR (ezrin)
- GADD45B (growth arrest and DNA damage inducible beta)
- GPNMB (glycoprotein nmb)
- JMJD6 (jumonji domain containing 6, arginine demethylase and lysine hydroxylase)
- KRT15 (keratin 15)
- KRT19 (keratin 19)
- LAPTM5 (lysosomal protein transmembrane 5)
- LYN (LYN proto-oncogene, Src family tyrosine kinase)
- MMP7 (matrix metallopeptidase 7)
- MMP9 (matrix metallopeptidase 9)
- PEX11A (peroxisomal biogenesis factor 11 alpha)
- PFKFB3 (6-phosphofructo-2-kinase/fructose-2,6-biphosphatase 3)
- PTCH1 (patched 1)
- PTGDS (prostaglandin D2 synthase)
- PXDN (peroxidasin)
- RGS1 (regulator of G protein signaling 1)
- RRM2 (ribonucleotide reductase regulatory subunit M2)
- SCGB1D2 (secretoglobin family 1D member 2)
- SCGB2A2 (secretoglobin family 2A member 2)
- SLC1A4 (solute carrier family 1 member 4)
- SLC2A3 (solute carrier family 2 member 3)
- SLC3A1 (solute carrier family 3 member 1)
- SPP1 (secreted phosphoprotein 1)
- SRGN (serglycin)
- TACSTD2 (tumor associated calcium signal transducer 2)
- UGCG (UDP-glucose ceramide glucosyltransferase)
- UGT2B28 (UDP glucuronosyltransferase family 2 member B28)
- VAMP8 (vesicle associated membrane protein 8)
- WSB1 (WD repeat and SOCS box containing 1)
